MCF7 SELISISTAT 10NM 24H
Homo sapiens, Enrichr library Sciplex Drug Perturbation Signatures 2025

Set type: genes differentially expressed after treatment with a drug or compound
Resource: https://jaspar.elixir.no/

Up-regulated or higher (498):
NT5DC3 MACROD1 COG4 PKN1 PLEC NOL10 INVS WDR6 PPM1L ZNRF1 ARTN UBN1 KCTD13 ARHGEF12 ATXN7L1 RNF115 PI4KA WWP1 GRB2 ATXN2 TAPBP PI4KB KAZN SSR4 HEXB
ITGAV KALRN BRD10 LYPLA1 DDX23 STRN3 STK40 ATF7IP2 ZFAND3 NELFCD UBE2Z BRAF MAML3 COXFA4 STMP1 LMAN2 UBE2L3 SP3 SLC25A42 PDE8A MRTFA QPCTL RPS9 RAB3GAP1 SOS2
STARD10 RASGRP1 FAM168A IFI27 DNMT1 MCU HDLBP HERC4 BRCC3 PIK3C2A SAMHD1 KRI1 KRT19 UGGT2 DNAJB14 TBC1D22A CDC123 RYBP LGALS3BP CST3 PCYOX1 RNASE3 USP32 SLC6A4 PPDPF
ST8SIA4 DNAAF9 PILRB EZR GPBP1 NFX1 LOC102724023 PSMD4 SEC24B VSIG10 NPLOC4 NOP58 MACC1 IER3 TRAF3 STIP1 ZC3H8 EHMT1 ACOT7 RPS16 PITPNB ZNF277 TOP2A ATP8B1 RPS26
ANK3 CBX3 LRPPRC SCD5 DENND6A UBL4A NBEA HELZ MAST4 ABTB2 PHF8 AKAP13 SLC25A16 NSD1 TMTC3 SPG7 NSD2 NEBL COBLL1 MED13 EFNA5 WDR44 EXT1 TFG PWWP2A
CNDP2 WDR70 NEDD4 HID1 TCFL5 GSTM3 RGS6 RANBP17 MAP3K2 LGALS3 COPS9 PCNX2 RNF213 COPG1 TMEM117 SLC25A13 GNPDA1 KRT18 CEMIP2 ABCC5 UBE2I ATP6V0D1 NCOA3 DCLK1 UNK
GART MGRN1 LYST H3C4 NUP160 SDK1 NUP153 YPEL2 SAR1B PKP4 CUL1 TUBA1C CAPRIN1 PTPN1 MCC CCDC88C PSMA3 IFI6 SRPK2 DENND5A NECTIN2 BAZ1A ACO2 SLC23A1 WDR73
NIBAN2 CCT8 PATJ PARD6B RAB10 PSMF1 MGP GBE1 MTA3 PRSS8 MBTD1 FBXO11 WDR43 IGFBP5 RFX7 CUX1 UGDH CCNY CCN5 GLE1 FRMD5 AEN MRPS35 CACNG4 GAPDH
RUSC2 CENPB JUP SLC7A5 TBC1D5 TMEM44 MYH14 CPNE3 TRAPPC1 BST2 RBM39 AP4E1 SYDE2 SMYD3 PIP5K1A PSMA5 GFOD2 ACTR2 CRIM1 CTSD TBL1X SCARB1 PITPNA MYH9 NUP214
NFATC2IP GPRC5A RNF216 FAM13B ENDOV PTPRG MORF4L2 TLK2 RALY SULF2 PPP4R3A PPRC1 PRKD2 CNOT1 DNM2 ANP32A MIDEAS DLG1 ULK1 HIF1A ZCCHC7 AKAP9 STAU1 SRFBP1 DOCK1
SIPA1L3 ANXA6 CELF1 TNFRSF10B ARHGEF3 AURKA COA1 PER3 PLXDC2 HSPB1 TMOD3 NRF1 RPL19 ELL PRPF3 BLOC1S1 USP15 TAOK3 CCDC125 APRT GPR158 BICRAL RPL15 RBM33 EML4
PPIB SLC25A2 QRICH1 WDR45 RNF111 SEC62 OLA1 DEGS2 CAPNS1 METTL21A RNF38 COQ10B PPFIA1 SHISA9 TBCD WIPF1 SCAMP1 RNF19A B4GALT1 HNRNPC TUBB4B CNBP MTHFD1 SMG5 TANC2
SGCG PTOV1 SERPINA2 PAN3 RPL32 PRDX1 DPP9 MTHFD1L VPS72 RB1 LRRC59 USP24 DDX5 SLC11A2 GLG1 TTLL10 MTMR3 RAB3D SIPA1L1 TCF7L2 UBE4B FNBP4 NFAT5 OPHN1 PTPRS
CLPTM1 FZR1 BCR HPCAL1 CA12 LONRF2 PICALM MRPS27 UBE2H MARK3 NR1D2 CLDN4 GOLPH3L PPP3CB GPR107 SLC25A5 MAD1L1 LAMP2 INF2 ZNF821 METTL16 RBBP4 TAF3 ZNF367 FAM117B
SPPL3 EAPP INO80 SRP54 PTGES2 RRM2 PRPF6 SFPQ KRT8 SFMBT1 LNPEP ZMYND8 NUP188 CCNB1IP1 ATG5 CNKSR3 SMAD3 SELENOF TBC1D9B CMYA5 TUBA1A NCKAP5 CCT5 ZFX TOP6BL
SYTL2 MLLT10 PLXNA4 CTNND2 SMARCA4 HS6ST1 CMIP XRCC6 ANKRD28 PHGDH SNX2 TSC2 PAWR OTUD7B TNPO2 PKM RET ABCA3 RAB7A SHTN1 PRR11 CSNK1D SPTAN1 UBAP1 AHDC1
SERPINA3 EXOC4 PARP14 ESR1 PRKCA ACOT9 RBL1 PARD3 OCLN ANXA2 YME1L1 PTBP1 MB21D2 OPA3 CCT4 DICER1 SEMA5A ZER1 PAFAH1B1 ARID1B ARPP19 TMEM260 SPIDR PSMB5 SRPK1
GPAA1 DSTN RAPGEF2 WWOX CLIP1 SLC38A9 ELK4 ETF1 TDRD3 MSI2 WDFY1 KTN1 RHPN2 GPD1L ELAPOR1 ABHD3 ADGRL1 PISD HNRNPL ACTN4 PSMD11 RPS15A RTF1 PPP2R3C CKS2
SPATS2 HSF1 RBM6 TUBB NSMCE2 DNM1L CYP20A1 ARSG PPP2R5E OGFR THRB CLIC4 SUMF1 AGO3 PACS1 CD63 BCAS3 IFITM3 FLNA MAL2 TMEM150C EMC3 OSBPL1A BCAT2 PUM1
RRBP1 CLDN7 PRDX2 CBFA2T2 ODR4 APPBP2 CDC27 SEC63 CLOCK JAK1 TSC22D1 MYL6 GIGYF1 PPIH BICD1 TJP1 GPHN PPP1R13B WDR59 ZFAT ABAT TAX1BP1 DMWD

Down-regulated or lower (498):
ABHD2, ADCY9, AGO2, AGR2, AHCTF1, AHCYL1, AK1, ALCAM, ANKS1A, AOPEP, AREG, ARFGEF1, ARFGEF3, ARHGAP35, ARHGAP5, ARID4B, ARMC9, ARPC1B, ARPC2, ARPC5, ASCC3, ASH1L, ASPM, ATAD2, ATAD2B,
ATL2, ATP1A4, ATP2A2, ATXN7, AUTS2, AVL9, BAZ1B, BAZ2B, BBLN, BDP1, BIRC6, BLTP1, BLTP2, BLTP3A, BMP7, BPTF, BRCA1, BRCA2, BRD4, BRI3BP, BRIP1, CACNA1C, CADPS2, CALCR, CALU,
CAMK2G, CAMKK2, CANX, CARS2, CBX1, CBX5, CCAR1, CCDC186, CCDC47, CCDC92, CCND1, CCSER2, CCT3, CD81, CD9, CDC42SE2, CDK13, CDK19, CDK4, CDK5RAP2, CDV3, CELSR2, CENPE, CENPF, CEP350,
CERT1, CHD1, CHD6, CHD8, CHD9, CHML, CHURC1, CLTC, CMTM6, COX6A1, CPA6, CSDE1, CYP1B1, DCAF10, DCAF7, DCDC2, DDX50, DDX6, DECR1, DENND1B, DENR, DHTKD1, DHX29, DHX32, DHX9,
DIAPH1, DMAC2L, DNAJC5, DNMBP, DPH6, DSCAM, DSPP, DST, DTNB, DYNC1H1, DYNLL2, ECPAS, EDF1, EEA1, EEF1A1, EHBP1, EIF2AK2, EIF3A, EIF4B, EIF4G2, ELF2, ELOF1, ELOVL2, EMP2, ENO1,
EPC2, EPCAM, EPHA6, EPN2, ERBB3, ERBB4, ESYT1, EVL, EXOC6B, FAF1, FAM174B, FANCC, FANCD2, FANCI, FARS2, FAU, FGF13, FHIP1A, FIGN, FLNB, FOXO1, FOXP1, FRYL, FUBP1, FXYD3,
GALNT11, GAN, GAPVD1, GATA3, GFRA1, GLO1, GLRA3, GNA14, GNAI2, GNAQ, GNGT1, GREB1, GRHL2, HACD2, HCFC1, HDGF, HEATR6, HELLS, HIBADH, HIP1, HIPK2, HLTF, HNRNPA2B1, HNRNPR, HNRNPUL1,
HSP90AB1, HSP90B1, HSPA8, HSPA9, ICMT, IDH2, IDI1, IGF1R, IGFBP4, ILF3, INIP, INPP4B, INSR, IQGAP1, ITGB1, ITGB4, ITM2B, ITPR2, ITPRID2, KANSL3, KAT6B, KBTBD2, KCNK6, KDM3B, KDM5B,
KHDRBS1, KIAA0232, KIAA1958, KMT2A, KMT2C, KPNA6, KRIT1, LAMP1, LARP1, LDLR, LMBR1, LMX1B, LNPK, LONP2, LRBA, LRCH3, LRIF1, LRP1B, LY6E, MACROD2, MALRD1, MAN1A2, MAP3K1, MAP3K20, MAP7,
MAU2, MBD4, MBTPS1, MCM9, MED13L, MEF2A, MIB1, MKI67, MLEC, MLLT3, MLXIP, MROH1, MTCL2, MTDH, MTSS1, MYL12A, MYO5A, MYO5C, MYO6, MZT2B, N4BP2L2, NAA15, NAA50, NAALADL2, NALF1,
NCAM2, NCKAP1, NCOA7, NCOR1, NDUFS1, NECAB1, NEDD9, NFIB, NHERF1, NINL, NPC2, NPM1, NPTN, NQO1, NR2F2, NR3C1, NRCAM, NRG3, NRIP1, NT5C2, NTMT1, NTN1, NUCKS1, NUP205, NUSAP1,
ORC3, PA2G4, PABPC1, PBX3, PCBP3, PCDH7, PCLO, PCMT1, PDCD6IP, PDE7A, PDIA6, PEBP1, PFN1, PGR, PHACTR2, PHF12, PHF3, PHIP, PITPNC1, PKIB, PKN2, PLCG1, PLEKHA5, PMEPA1, PNISR,
POLR2A, POLR3A, POU2F1, PPM1D, PPM1E, PPP1CA, PPP3CA, PRKAR1A, PRKAR2A, PRKCSH, PRPF40A, PRRC2B, PRRC2C, PRXL2A, PSEN1, PTBP3, PTDSS1, PTGES3, PTMA, PTP4A2, PTPRA, PUM2, PXDN, QKI, QSER1,
RAB3GAP2, RABEP1, RABGAP1, RAD21, RAD9A, RB1CC1, RBBP6, RBBP8, RBM15, RBM25, RC3H2, RERG, RICTOR, RMND1, RNASE1, RNF130, RNF24, RPL10A, RPL11, RPL13A, RPL30, RPL36A, RPL38, RPL4, RPL6,
RPL7, RPL8, RPLP0, RPLP1, RPN1, RPN2, RPRD1A, RPRD2, RPS2, RPS6, RPS7, RPS8, RPSA, RSBN1L, RTN4RL1, SACK1B, SCD, SCUBE2, SEL1L, SEMA3C, SENP6, SEPTIN7, SET, SETD3, SETD5,
SETDB1, SETX, SFMBT2, SGPP1, SIDT1, SINHCAF, SLC24A3, SLC25A21, SLC25A25, SLC2A10, SLC38A1, SLC7A2, SLC9A1, SLC9A2, SMC4, SMURF2, SON, SOS1, SPCS3, SPTSSB, SQLE, SQSTM1, SRBD1, SREBF2, SRGAP2,
SSB, SSR1, SSR3, ST8SIA6, STIL, STX8, SUPT16H, SYCP2, SYNE2, SYT7, TACC3, TAF1B, TAOK1, TAOK2, TBL1XR1, TC2N, TCF12, TFF1, TFRC, THBS1, THRAP3, THSD4, TIPIN, TLN1, TMBIM6,
TMED9, TMEM131L, TMEM164, TMEM245, TMEM64, TMPRSS4, TMX1, TP53, TPD52L1, TPR, TPRN, TPT1, TRIM33, TRIM37, TRIO, TRIP12, TRIQK, TRPM7, TRPS1, TTC1, TTC3, TUBA1B, TULP4, UBA2, UBC,
UBE2M, UBE2R2, UBE3A, UBN2, UBQLN1, UBR3, UBTF, UBXN2A, UBXN4, USP25, USP8, UTRN, VAC14, VAPB, VARS1, VAV2, VDAC2, VMP1, VPS13A, WASF2, WASL, WBP1L, WDHD1, WDR37, XPO4,
XPR1, XRN2, XYLT1, YBX1, YEATS2, YIPF4, YTHDC1, ZBTB37, ZC3H14, ZC3H18, ZCCHC8, ZDHHC12, ZDHHC20, ZFC3H1, ZFHX3, ZMYM5, ZNF146, ZNF398, ZNF638, ZNF652, ZNF75A, ZNF83, ZZZ3
